Compound: clindamycin
Species: Homo sapiens
Database: DSigDB
Evidence: expression signature from Connectivity Map microarrays

Down in HL60 cells (1626):
AATF ABHD10 ABHD17A ACAT1 ACLY ACO2 ACOT7 ACP1 ACSL1 ACSL3 ACTB ACTBP9 ACTN1 ACTR10 ACTR1A ACTR2 ACTR6 ADCY9 ADD3 ADGRA2 ADGRE5 ADI1 ADK ADM ADNP
ADNP2 ADRM1 ADSL AFF1 AFG2B AGA AGFG1 AGL AHCYL1 AHSA1 AIF1 AIMP1 AK2 AKAP11 AKAP17A AKR7A2 ALG13 ALG5 ALG6 ALOX5 AMD1 AMMECR1 AMZ2 ANAPC5 ANKHD1
ANKHD1-EIF4EBP3 ANKMY2 ANKRD49 ANXA1 ANXA11 ANXA2 ANXA4 ANXA7 AP2M1 APEH API5 APLP2 APMAP APP APRT ARF1 ARF4 ARFGAP2 ARFGEF2 ARHGAP15 ARHGAP45 ARHGEF7 ARID1A ARID4B ARIH1
ARL6IP4 ARL6IP5 ARMC1 ARMCX5 ARPC4 ARPP19 ASF1A ASNS ASNSD1 ASPM ATAD2 ATG5 ATG7 ATIC ATMIN ATP5F1B ATP5F1C ATP5F1D ATP6AP2 ATP6V0B ATP6V0E1 ATP6V1C1 ATP6V1E1 ATP6V1G2-DDX39B ATP8B4
ATRAID AURKA AURKAIP1 AZIN1 AZU1 B4GALT5 BAG1 BAG5 BAG6 BANF1 BARD1 BATF3 BAZ1A BBLN BCAP31 BCAS2 BCL11A BCL2 BCS1L BET1 BID BIRC2 BIRC5 BLCAP BLMH
BLTP2 BLVRA BNIP3 BNIP3L BOLA2 BOLA2B BOP1 BORA BRAP BRD2 BRD3 BRD7 BSG BST2 BTAF1 BTF3 BTG1 BTG3 BTN3A2 BTN3A3 BUB1 BUB1B BUD31 C11orf24 C19orf53
C5orf15 C6orf120 C8orf33 C9orf78 CA2 CAAP1 CAB39 CAD CALM1 CALM2 CALM3 CAMK2G CAND1 CANX CAPN2 CAPNS1 CAPRIN1 CAPZB CASC3 CASP1 CASP8AP2 CAT CBFB CBR1 CBX1
CCDC28A CCDC47 CCDC51 CCDC85B CCNA2 CCNB1 CCNB1IP1 CCNB2 CCNG2 CCNH CCT2 CCT5 CCT7 CCZ1 CCZ1B CD14 CD164 CD33 CD46 CD47 CDC16 CDC20 CDC23 CDC37 CDC5L
CDC6 CDC7 CDK1 CDK13 CDK19 CDK2 CDK4 CDK5RAP1 CDK5RAP3 CDK7 CDK9 CDKN1B CDKN3 CDT1 CEBPG CENPF CENPN CEP192 CEP350 CEP57 CEP63 CEP76 CERS2 CFAP20 CFAP298
CHD1L CHD8 CHD9 CHEK1 CHFR CHI3L1 CHMP2A CHMP2B CHMP3 CHMP4A CHPT1 CIAPIN1 CIB1 CISD1 CITED2 CKAP5 CKLF CKS1B CLASP2 CLCN3 CLDN22 CLEC11A CLEC2B CLINT1 CLPP
CLTA CLTB CNIH4 CNOT1 CNOT8 CNPY2 COCH COG2 COG5 COMMD4 COMMD8 COMT COPA COPB2 COPE COPS2 COPS3 COPS5 COPS6 COPS8 COQ10B CORO1A CORO1C COX17 COX5B
COX6B1 COX7C CPD CPSF1 CPSF6 CPT1A CPT2 CRKL CROCCP2 CRYZ CRYZL1 CSDE1 CSE1L CSNK1A1 CSNK1D CSNK2B CSRNP2 CST3 CST7 CSTF1 CTBP1 CTBP2 CTBS CTCF CTDP1
CTPS1 CTR9 CUEDC2 CUL1 CUL3 CUL4A CUTA CUTC CXXC1 CYBB CYC1 CYP1B1 CYP51A1 DAD1 DAP3 DAZAP2 DBF4 DCTD DCTN3 DDT DDX1 DDX17 DDX18 DDX19A DDX19B
DDX23 DDX28 DDX39A DDX39B DDX3X DDX41 DEGS1 DENND10 DENND10P1 DERA DERL1 DESI2 DFFA DGAT1 DGUOK DHCR7 DHFR DHX15 DHX16 DHX30 DHX40 DHX8 DHX9 DIAPH2 DKC1
DLAT DLGAP5 DNAJA1 DNAJB1 DNAJB6 DNAJC15 DNAJC7 DNAJC8 DNAJC9 DNM1 DNM1L DNM2 DNPH1 DPAGT1 DPF2 DPH3P1 DPM2 DPM3 DPP3 DPP8 DR1 DRAP1 DTYMK DUS1L DUSP22
DUSP7 DYNC1H1 DYNLRB1 DYNLT1 DYNLT3 DYRK1A EBNA1BP2 ECHDC1 ECPAS EDF1 EEF1D EFCAB14 EFHD2 EFR3A EHMT2 EID1 EIF1AX EIF2AK1 EIF2B5 EIF2D EIF2S1 EIF2S2 EIF2S3 EIF3A EIF3B
EIF3C EIF3CL EIF3D EIF3G EIF3H EIF3K EIF4A1 EIF4A3 EIF4B EIF4E2 EIF4EBP1 EIF4EBP3 EIF4G3 EIF4H EIF5 EIF5A EIF5B ELANE ELAVL1 ELF1 ELOB ELOC ELP1 EMC2 EMC3
EMC7 EMG1 ENDOG ENO1 ENOSF1 ENSA ENTPD4 ENY2 EOLA1 EOLA2 EPRS1 ERCC1 ERGIC2 ERLIN1 ETFB ETNK1 EXO1 EXOC5 EZR F8A1 F8A2 F8A3 FADS1 FAH FAM13B
FAM3C FANCL FARSA FASN FASTKD1 FASTKD2 FBXO9 FBXW2 FDFT1 FDX1 FEN1 FH FIS1 FKBP3 FKBP4 FLAD1 FLNA FNBP4 FNDC3B FNTA FOXO3 FRG1 FRYL FTH1 FTSJ1
FTSJ3 FUCA1 FUS FXR1 FXYD5 FYN GABARAP GABARAPL2 GAL GALC GALNT1 GANAB GAR1 GARS1 GART GATC GATD3 GDE1 GDI2 GET1 GGT1 GGT2P GGTLC2 GINS1 GIT2
GJA9 GJA9-MYCBP GLA GLRX3 GLUD2 GLUL GMDS GMFB GMNN GNAI3 GNB1 GNL3L GOLGA7 GOLGA8A GOLGA8B GOLPH3 GORASP2 GOSR1 GPBP1L1 GPHRA GPHRB GPI GPN2 GPX4 GRN
GRPEL1 GRSF1 GSAP GSPT1 GSTO1 GSTP1 GTF2A2 GTF2B GTF2H5 GTF2I GTF2IP1 GTF3A GTF3C3 GUSB GYG1 H1-10 H2AZ2 H3-3A H3-3B HACD3 HADHA HARS2 HAT1 HAUS3 HAUS4
HBP1 HCCS HDAC3 HDDC2 HDHD5 HEATR1 HELLS HELZ HERC1 HEXB HGF HHEX HIBCH HLA-B HLA-E HLTF HLX HMBS HMG20B HMGCR HMGXB4 HNRNPA0 HNRNPA3 HNRNPC HNRNPD
HNRNPDL HNRNPF HNRNPH3 HNRNPM HPF1 HPRT1 HPS6 HSP90B1 HSPA4 HSPA8 HSPA9 HSPB1 HSPD1 IARS2 ICE1 ICE2 IDH2 IDH3B IFITM2 IFRD1 IKBKB ILF2 ILF3 IMMT IMP4
IMPA2 IMPDH2 ING3 INTS12 INTS7 IPO5 IPO7 IQGAP1 IRS2 ISG20L2 ITGA4 ITGB3BP ITSN2 JAK1 JARID2 JMJD1C JPT1 JTB KANK2 KARS1 KAT5 KATNA1 KBTBD11 KCTD5 KDELR1
KDM1A KDM2A KDM3A KDM5A KHDC4 KIAA0232 KIAA0930 KIDINS220 KIF11 KIF15 KIF22 KIF2A KIF2C KIF4A KLC1 KLF13 KLHDC2 KLHL20 KLHL21 KLHL7 KMT5B KNTC1 KPNA2 KPNA3 KPNA6
KRIT1 KRR1 LAGE3 LAMP2 LAMTOR2 LAMTOR3 LAPTM4A LAPTM4B LAPTM5 LARP7 LCMT1 LCP1 LETMD1 LGALS8 LIAS LIMS1 LIPT1 LITAF LMNB2 LOC100093631 LOC100289097 LOC100996747 LOC101060521 LOC150776 LOC613037
LONP1 LPGAT1 LPL LRPPRC LRRC47 LRRD1 LSG1 LSM12 LSM14A LSM2 LSM3 LSM4 LSM7 LST1 LTA4H LYN LYRM2 LYRM4 LYSET LYST M6PR MACF1 MACROH2A1 MAD2L1BP MAFF
MALT1 MAP3K4 MAP3K7 MAP4K4 MAPK1 MAPK14 MAPKAPK3 MAPRE1 MARK3 MAT2B MAU2 MBD2 MBD4 MBP MCAT MCFD2 MCL1 MCM2 MCM3 MCM4 MCM5 MCM7 MCUR1 MDN1 ME2
MED17 MED28 MEF2A METTL1 METTL22 METTL3 MFAP1 MFAP3 MFNG MGAT2 MIA3 MIEF1 MIF MIR1234 MIR1236 MIR1257 MIR1292 MIR1908 MIR3620 MIR3652 MIR3658 MIR4691 MIR4707 MIR4738 MIR4745
MIR636 MIR664B MIR939 MKI67 MKKS MLF2 MLH1 MLST8 MOAP1 MON2 MPO MPST MRFAP1L1 MRM2 MRPL11 MRPL12 MRPL13 MRPL15 MRPL16 MRPL17 MRPL22 MRPL23 MRPL34 MRPL35 MRPL4
MRPL40 MRPL42 MRPL58 MRPS12 MRPS14 MRPS16 MRPS17 MRPS18A MRPS18B MRPS2 MRPS22 MRPS28 MRPS30 MRPS31 MRPS35 MSH2 MSH6 MSMO1 MT1X MTCH2 MTDH MTERF3 MTF2 MTHFD1 MTIF2
MTMR4 MTO1 MTPAP MTREX MTX2 MYB MYCBP MYCBP2 MYL6B NAA10 NAA35 NAA38 NAGA NAMPT NAPA NARS2 NASP NAT10 NAV3 NBN NBPF10 NBPF11 NBPF12 NBPF15 NBPF7P
NBPF8 NBPF9 NCAPG NCF4 NDC1 NDC80 NDUFA1 NDUFA10 NDUFA13 NDUFA3 NDUFA8 NDUFAF3 NDUFB7 NDUFB8 NDUFS1 NDUFS3 NDUFS5 NDUFS6 NDUFS7 NDUFS8 NDUFV1 NDUFV2 NELFCD NELFE NEMP1
NENF NETO2 NEU1 NFATC1 NFATC2IP NFATC3 NFU1 NFYB NGRN NIP7 NIPBL NIPSNAP2 NIT2 NKAPD1 NME1 NME4 NMI NMT1 NNT NOAZFP NOL11 NOL8 NOLC1 NOP14 NOP16
NOP2 NOP56 NPEPPS NPIPB11 NPIPB3 NPIPB4 NPIPB5 NPTN NQO2 NRBF2 NRDC NREP NSD2 NSF NT5DC2 NUBP2 NUCKS1 NUDC NUDT1 NUDT21 NUDT4 NUDT4B NUP107 NUP153 NUP205
NUP210 NUP37 NUP50 NUP62 NUP85 NUP88 NUP93 NUP98 NUSAP1 NUTF2 NXF1 NXF3 NXT2 ODC1 OGFOD1 OGT OIP5 ORC4 ORC5 ORM1 ORM2 ORMDL2 OSBPL8 OSBPL9 OSTF1
OTUB1 OXCT1 P2RX5-TAX1BP3 P4HB PAICS PAIP1 PAK2 PALB2 PAPOLA PARL PARP2 PARP4 PARP8 PARVB PAXBP1 PBK PCBP1 PCBP2 PCCB PCK2 PCM1 PCMT1 PDCD11 PDCD6 PDCL3
PDCL3P4 PDGFC PDHA1 PDHX PDIA3 PDIA5 PDIA6 PDS5B PDSS1 PDXK PEBP1 PEDS1 PEDS1-UBE2V1 PEX11B PEX2 PEX3 PFDN5 PFDN6 PFKP PFN1 PGD PGK1 PGLS PGRMC1 PHB1
PHF11 PHF20 PHKB PHKG2 PI4KA PI4KAP1 PI4KAP2 PIAS1 PIBF1 PIGF PIGK PIH1D1 PIK3C3 PIK3CB PIK3R4 PIP4K2A PITRM1 PJA2 PKP4 PLA2G4A PLAGL1 PLOD3 PLPBP PLXNB2 PMPCA
PMS1 PNISR PNN PNO1 PNP PNPLA6 POLD2 POLR2E POLR2G POLR2H POLR2I POLR2J POLR2K POLR2L POLR3E POLR3K POP4 POP5 POP7 POT1 PPAT PPIB PPIE PPIF PPIG
PPIH PPP1CA PPP1R12A PPP1R14B PPP1R7 PPP2CA PPP2R2A PPP2R3C PPP3CA PQBP1 PRAME PRC1 PRDX1 PRDX2 PRDX6 PREB PRG2 PRIM1 PRKCD PRKCI PRKDC PRKRA PRMT1 PRMT3 PRORP
PRP4K PRPF19 PRPF3 PRPF4 PRPF40A PRPF8 PRPS1 PRRC2A PRRC2C PRTN3 PSENEN PSIP1 PSMA3 PSMA5 PSMA6 PSMA7 PSMB10 PSMB3 PSMB4 PSMB7 PSMB8 PSMB9 PSMC3 PSMC4 PSMC5
PSMD1 PSMD11 PSMD12 PSMD13 PSMD14 PSMD2 PSMD4 PSMD6 PSMD9 PSME2 PSME3 PSME4 PSPC1 PSTPIP1 PSTPIP2 PTBP1 PTCD3 PTCH1 PTEN PTENP1 PTGER4 PTP4A2 PTPN2 PTPRC PUF60
PUM2 PUM3 PURA PUS1 PWARSN PWP1 PYCARD PYGL QDPR QKI QRSL1 R3HDM1 RAB1A RAB21 RAB27A RAB2A RAB31 RAB4A RAB5B RAB7A RAB8A RAB9A RABEP2 RABGGTB RAC1
RAC2 RAD1 RAD23B RAD51C RAD54B RAE1 RAF1 RALBP1 RAN RANBP1 RANBP6 RANBP9 RAP1GDS1 RAP2C RAPGEF2 RARS1 RASGRP2 RASSF2 RASSF4 RBBP4 RBFOX2 RBM10 RBM15 RBM28 RBM3
RBM34 RBM39 RBM41 RBM42 RBM4B RBM5 RBMS1 RBX1 RCHY1 RCOR1 RCOR3 RDX RECQL RECQL4 RER1 RESF1 REV3L REX1BD REXO2 RFC1 RFC3 RFC5 RFXANK RGCC RGL2
RGS10 RHOT1 RIOK3 RIT1 RLIG1 RMC1 RMND5A RNASEH1 RNASEH2A RNASET2 RNF103-CHMP3 RNF111 RNF114 RNF13 RNF24 RNF34 RPA1 RPA2 RPF1 RPIA RPL10 RPL26L1 RPL29 RPL37A RPN2
RPP40 RPS26 RPS26P11 RPS6KB1 RRAGD RREB1 RRM1 RRP15 RRP7A RRP8 RSBN1 RSL1D1 RSRC1 RSRC2 RSRP1 RTCA RTCB RTF1 RTN3 RUVBL1 RUVBL2 RXRA RYBP S100A12 S100A6
S100A8 S100A9 S100P S100PBP SACS SAE1 SAMM50 SAP18 SAP30BP SARS1 SART3 SAT1 SC5D SCAF11 SCAF8 SCAND1 SCAP SCD SCO2 SCP2 SCRIB SDF4 SDHB SDHC SEC23B
SEC24B SEC31A SEC61A1 SEC62 SEC63 SEL1L SENP3-EIF4A1 SEPHS1 SEPTIN2 SERTAD2 SET SETD5 SF3A3 SF3B3 SF3B5 SH3BGRL SH3BGRL3 SH3GLB1 SHMT2 SINHCAF SKIC3 SKP1 SLC16A3 SLC19A1 SLC19A2
SLC1A4 SLC20A1 SLC25A16 SLC25A32 SLC25A6 SLC35A5 SLC35B1 SLC38A2 SLC39A6 SLC39A8 SLC3A2 SLC43A3 SLC5A3 SLC7A11 SLC7A5 SLC9A6 SLIRP SMAD2 SMAD7 SMARCA2 SMARCA4 SMARCC1 SMARCE1 SMC4 SMPD4
SMURF2 SNAP23 SNF8 SNORA29 SNORA48 SNORA56 SNORA67 SNORA70 SNORD10 SNORD107 SNORD110 SNORD14C SNORD14D SNORD57 SNORD84 SNORD86 SNRK SNRNP200 SNRNP25 SNRNP70 SNRPA SNRPA1 SNRPD1 SNRPD2 SNRPN
SNU13 SNURF SNX1 SNX17 SNX2 SNX4 SOD1 SORD SOX4 SPDL1 SPEN SPG21 SPHAR SPRED2 SPTAN1 SPTSSA SQOR SRGN SRI SRM SRP54 SRP72 SRPRA SRPRB SRRM1
SRRM2 SRRT SRSF1 SRSF10 SRSF2 SRSF3 SRSF4 SRSF6 SRSF7 SRSF9 SSBP1 SSR1 SSRP1 ST13 ST3GAL6 STAG2 STARD7 STAU1 STK3 STK38L STOML2 STUB1 STX4 STX8 SUB1
SUCLA2 SUCLG2 SUMO1 SUMO3 SUPT4H1 SUPT7L SWAP70 SYK SYNCRIP SYNGR2 SYPL1 TAF10 TAF4 TAF5 TAF9 TALDO1 TAOK3 TAPBP TARBP1 TARS1 TAX1BP1 TAX1BP3 TBCB TBPL1 TCEA1
TCFL5 TCIRG1 TCP1 TDP2 TECR TENT5A TERF1 TESC TFB2M TFDP1 TFG TGDS TGOLN2 THEMIS2 THOC1 THOC6 TIMCC TIMM10 TIMM13 TIMM23 TIMM23B TIMP1 TKT TLK1 TMBIM6
TMED10 TMED9 TMEM106C TMEM126B TMEM135 TMEM147 TMEM168 TMEM183A TMEM183BP TMEM208 TMEM230 TMEM33 TMEM41B TMEM50A TMEM70 TMEM97 TMF1 TMPO TMX1 TMX2 TMX4 TNF TNFAIP8 TNFRSF12A TNPO1
TNPO3 TNS3 TOB2 TOP2A TOP2B TOR1A TOR1AIP1 TOR3A TPD52 TPGS2 TPP1 TPR TRA2A TRA2B TRAM1 TRAP1 TRAPPC12 TRAPPC2L TRAPPC4 TRIAP1 TRIM13 TRIM14 TRIM27 TRIM28 TRIM33
TRIM44 TRIP13 TRMT1 TRMT112 TRMT61B TRRAP TSG101 TSN TSNAX TSPO TTC19 TTC27 TTC3 TTC3P1 TUBB TUBB3 TUBB4B TUBG1 TUBGCP3 TUFM TUG1 TWNK TXNIP TYROBP U2AF1
U2SURP UAP1 UBAP2 UBE2B UBE2C UBE2D3 UBE2G1 UBE2I UBE2J1 UBE2L3 UBE2M UBE2N UBE2Q1 UBE2S UBE2V1 UBE3A UBE4A UBQLN2 UBR4 UBR5 UBR7 UBXN7 UCHL3 UCHL5 UCK2
UCKL1 UGCG UGP2 UMPS UNC50 UPF3A UPF3B UQCR10 UQCRC1 UQCRC2 UQCRQ URI1 UROD USP14 USP24 USP25 USP3 USP33 USP4 USP9X UTP11 UTP14A UTP14C UTP18 UTP25
UTP3 UTP6 UXT VAMP3 VAMP8 VAPB VARS1 VBP1 VCL VCP VDAC1 VDAC3 VPS13B VPS28 VPS51 VPS72 VRK1 WAC WAPL WARS1 WDR13 WDR18 WDR26 WDR43 WDR46
WDR59 WDR74 WIPI2 WT1 WTAP WWC2 WWP1 XPNPEP1 XPO1 XRCC5 XRCC6 YBX3 YIF1A YIPF3 YME1L1 YWHAB YWHAH YWHAQ YWHAZ YY1 YY1AP1 ZBED5 ZC3H14 ZC3H4 ZCCHC2
ZCCHC8 ZDHHC17 ZDHHC4 ZDHHC6 ZDHHC7 ZFAND5 ZFC3H1 ZFP36L2 ZMPSTE24 ZMYM2 ZMYM4 ZNF148 ZNF195 ZNF207 ZNF22 ZNF24 ZNF274 ZNF281 ZNF395 ZNF430 ZNF593 ZNF706 ZNHIT3 ZNHIT6 ZNRD2
ZWILCH

Up in HL60 cells (332):
TMEM259 COPZ2 CKB PDLIM4 SPTBN1 MAP1A SLC26A1 PSEN2 PCYT1B ECEL1 CSF1 IGLV3-19 HAMP CD209 CREBZF LAX1 ELK1 CYP2D6 ZNF532 GIT1 MBP GRK6 KIF1C SNCA PRH1-PRR4
FADS3 VPS45 GAGE12E ACTL7B CTAG2 RAB3IL1 SPATA2L KIAA0485 VGF ZMYND8 PARVB LILRA4 NCAM1 PMS2P6 TGM5 SLC13A3 CCDC70 ARFGEF2 LOC441259 PCDH1 MAPRE3 TGM4 SCN5A CFAP410 WNT7A
KCNQ1 FBXL2 TMPRSS4 TRIM31 GLP1R CHRNA3 PRH2 TAAR3P MYF6 CGB8 CORT POLR3G VRTN ZDHHC11B MIR9-1HG ALS2CL MRTFA CALD1 PRY TUT1 GAGE2B KRT8 DYRK1B STAB2 CGB7
PTMS P3H3 RET LOC79999 OR2H2 CCR7 SLC22A2 ARTN VPS9D1 ABO CGB5 PRY2 PCDHB13 GAMT CGB3 LMCD1 GOLGA8A SLC6A11 GAGE12J HEY1 CACNA2D2 IBA57 PEAK1 PTCRA MORN1
GNAS IL3RA TEDAR HIPK3 SLAMF7 CD79B TRPV4 HDLBP BRINP2 GAGE2E EPN2 PTGDR2 CYP2W1 CDH8 GAGE4 PHLDA1 GJB1 P2RX3 DLG4 CDK10 PIPOX TCL6 SLC22A7 NOX5 IHH
PDGFRA ADORA1 DTX2 GAGE8 MUC5AC IGF1 CHRDL1 KCNK10 GBX2 BIN1 WHRN ZNF205 GAGE3 TTC38 MZF1 HTR1E GP1BB ALDOB AKR1C1 TNFRSF25 SHC3 SBNO2 MYH2 ZDHHC11 CCKBR
LMNA GOLIM4 MFGE8 GNAO1 BICD1 PDE6G ZP2 PSMD4 UCP3 CACNB1 SLC52A1 ZFPL1 SCNN1A SNAPC5 TBXA2R GAGE7 OR7E91P LOC100507630 DLGAP4 SEPT5-GP1BB APOL1 LMX1B FGF5 SLC12A4 NGB
CALCA TNP2 SNCG HOXC10 LRRC61 CYP26A1 WIZ YIPF2 ALOX5 NNMT LLGL1 MICAL2 CEMP1 GAGE2A ZNF444 PDX1 SPAG8 CIAO3 RAB6B DPP4 RARA LILRB3 CPM KCNJ6 SMARCE1P2
UBE2V2P3 MKRN7P LDB3 F11 GAGE12F DNAJC4 CC2D1A PTGER3 PNLIPRP1 RAB40B TP53I11 MAP1LC3C FGFR2 ZNF688 DOK5 MEP1B APOE IGF2-AS PMS2P1 GAGE5 KRT15 FAAH CYSLTR2 NCAN SLC7A8
GFRA4 MAPK11 ADAMTS13 ZER1 GPX3 KCNF1 CCND2 TSPY1 PLAAT2 ADGRB1 LMBR1L CD6 SAMD14 INTS1 SLC11A1 NR4A3 SLC22A6 FOXC1 FCGBP NEURL1 TPM2 LAMA2 RAB2A TNXB GAGE6
GAGE12H CCL27 GAGE12I SLC8A2 DSPP ZC3H7B SCT SDK2 TSR3 EPN2-IT1 GAGE2C HAB1 SYP BAHD1 P2RX6 VAV2 SEPTIN5 LTBP4 WFDC8 CHI3L1 TP63 AVPR2 TTC39A SVEP1 TRIM2
PNMT ESPN PCP4 APOBEC3F ACRV1 GPD1 CXCR5 B4GALT4 MAG BIRC7 KCNQ1DN NR2F1 SOX15 GAGE2D HIC2 GAGE12D MTARC2 PRH1 HRH3 PRB1 IBSP KDM4B MAF PYY2 DIPK2B
H3C7 MYRF STX2 GAGE1 GAGE12G GAGE12C RRAD HOXA10 BHMT CDH6 LILRA6 AAK1 LLGL2 ITGA2B SLC67A1-AS WNT2 IGH H1-1 DRD2 ATP6V0E1 MRE11 PGGHG NUPR1 NKX2-1 PRB3
TMEM132A NKX6-1 IGKC PMS2P5 EEF1DP5 KIF25-AS1 FXYD6

Up in MCF7 cells (1):
ZNF652
